# KMT2A KO MOUSE GSE24964 CREEDSID GENE 3008

Organism: Mus musculus
Source: Enrichr library TF Perturbations Followed by Expression
Set type: genes differentially expressed after knockdown, knockout, mutation or overexpression of the named gene
Resource: http://www.ncbi.nlm.nih.gov/geo/

Up-regulated or higher (252):
Abcc1, Acta2, Actg1, Actn4, Adipor2, Afdn, Ak4, Alcam, Aldh18a1, Aldh1l2, Aldoa, Ampd3, Ankrd1, Anln, Anxa2, Anxa3, Anxa5, App, Asns, Atp2b4, Atp5f1a, Atp8b1, Aurkb, Basp1, Bmp4,
Bnip3, Bnip3l, Bub1, Camk2n1, Capzb, Ccn1, Ccn2, Ccna2, Ccnb2, Ccnd1, Cd24a, Cd34, Cd44, Cdc42ep3, Cdh2, Cep55, Cfl1, Ckb, Clk3, Clybl, Cnn2, Col1a1, Col8a1, Cox11, Ctsc,
Ctsl, Ctsz, Cxadr, Cyfip1, Cyfip2, Cystm1, Dbn1, Dcn, Ddah1, Dhrs1, Dpysl3, Dtna, Dusp1, Dusp14, Ect2, Edil3, Efnb2, Egln3, Eif1b, Eif4b, Emp1, Emp2, Eno1, Eno3, Enpp5,
Epha2, Erc2, Ergic1, Ero1a, Ezr, Fads1, Fam171b, Farp1, Fau, Fblim1, Fbln1, Fbln2, Fem1b, Fhl1, Flnb, Flt1, Foxf1, Foxg1, Fxyd5, Fyn, G2e3, Gadd45b, Gas2l3, Gbe1, Rgs16,
Gm2a, Gnai2, Got1, Gpc6, Gprc5a, H4c4, Hbegf, Hid1, Hpse, Hsp90aa1, Hspa9, Hspg2, Htra1, Iars1, Idh2, Ier3, Igf1r, Il13ra1, Inhba, Ipo5, Ipo7, Iqgap1, Itga3, Itga5, Itga6,
Itgav, Itm2a, Jag1, Jun, Klf5, Klf6, Kpna3, Lama5, Ldha, Ldlr, Lhfpl6, Loxl2, Lrrc8c, Map1b, Map2, Mapk6, Mapkapk2, Mbnl2, Me2, Mfge8, Mgarp, Mki67, Msn, MT2A, Myh10,
Nars1, Ncam1, Ndrg1, Ndrg2, Nes, Nrcam, Odc1, Osr1, Otub1, Oxsr1, Park7, Pcdh18, Pdgfa, Pdpn, Pfkp, Pgk1, Pgm2l1, Pigq, Pik3cb, Pkm, Pak1, Plod2, Plxna4, Podxl, Prelid2,
Prr11, Cap1, Psat1, Psmd8, Ptgs2, Pvr, Rab6a, Rack1, Reep4, Rhoa, Rnd1, Rnf126, Rnf141, Ro60, Rock2, Rpl18, Rpl28, Rpl3, Rpl4, Rpl5, Rplp0, Rplp1, Rps2, Rps3, Rps5,
Rras, Rras2, Sbf2, Sdc3, Sdc4, Serinc2, Serpine1, Sf3b1, Sh3kbp1, Sinhcaf, Skil, Slc16a3, Slc20a1, Slc2a1, Slc44a1, Slc44a2, Smc2, Smc4, Specc1, Stc1, Stip1, Syngr1, Tcp1, Tead1, Tes,
Tfrc, Tgm2, Timp1, Timp3, Tinagl1, Tm4sf1, Tmem171, Tmem176a, Tmem176b, Tnc, Tnfsf18, Tpm1, Tpt1, Tspan7, Tubb2b, Tubb6, Uck2, Ugcg, Vcl, Vdac1, Vegfa, Vldlr, Ybx1, Ybx3, Ywhae,
Zdhhc2, Zswim6

Down-regulated or lower (274):
Phlda3, Osmr, Selenop, Cyb5a, Idh1, Oas3, Gbp2, Ifit1, Oas2, Pnpt1, Herc6, Ephx1, Col3a1, Anxa8, Mat2a, Thbd, Prrx1, Ebf1, Trafd1, Ggt5, Col6a3, Arhgdib, Pcsk6, Itm2b, Rspo2,
N4bp1, Rsad2, Ifi209, Laptm4a, Myd88, Cst3, Clec2d, Far1, Gbp3, Gria3, Sema5a, Irgm1, Ptn, Jpt2, Tlr3, Sh3bgrl, Igf2r, Pdgfra, Slc5a3, Arsb, Cask, Pkd2, Slc50a1, Sptlc2, Nfia,
Cd36, Fst, Ugt1a10, Cxcl10, Slc66a3, Naaa, Mmp19, Erbin, Sdc1, H1f2, Usp18, Tspan31, Stat2, Ifit3, Rgmb, Acap2, Hp, Rab21, Sparc, Ccl5, Pcbd1, Ssbp2, Arl2bp, Fmr1, Itih2,
Casp8, Loxl3, Mgst1, Rtp4, Adgrf5, Snai2, Ccng1, Hoxc8, Prelp, Adar, Col6a2, Csf1, Tor1aip1, Ccdc80, Atp6v0a1, Cyb5r3, Serinc1, Elmod2, Ehd2, Gns, Vcan, Man2a1, Parp14, Ifit2, Sfrp2,
Cobll1, Fstl1, Mdm2, Aoc3, Vps25, Pdia3, Tug1, Tap1, Gpx8, Bmpr1a, Gas1, Aga, Eif1, Dnajb4, Lgals9, Aplp2, Efemp1, Ube2l6, Ddx6, Crebbp, Rnf213, Parp11, Cyb5b, Slc38a2, Ifitm3,
Pgrmc1, Aspn, Ifi44l, Mmp2, Aebp1, Spp1, Heg1, Sgpl1, Apod, Adamts5, Adamts1, Rbpms, Nrp1, Dtx3l, Foxc1, Ascc3, Hoxc9, Cavin1, Slc43a3, Shisa5, Ifitm2, Ccl7, Ap3s1, Psmb9, Frk, Acot2,
Mme, Ei24, Cpq, Gc, Plpp3, Rin2, Lgals3bp, Cox18, Cd53, Pros1, Tor3a, Eif2ak2, Usp25, Xaf1, Gbp7, Sparcl1, Pla1a, Tapbp, SAA3P, Angpt1, Npc2, S1pr3, Cacybp, Ddr2, Lpl,
Samd9l, Il1rn, Ifi211, Emc7, Mpp1, Eeig2, Hspb8, Zc2hc1a, Masp1, Agt, Ogn, Gclc, Bst2, Epha7, Ifngr1, Pdgfrb, Hoxc6, Galk2, Fndc3a, Ptpn14, Pten, H3f3b, Ifi44, Fgf2, Thbs2,
GVINP1, Lcn2, Helz2, Medag, Hsd17b11, Col6a1, Acadm, Enpep, Mrps6, Lox, Cox6c, Zdhhc4, Cyp1b1, Slc75a1, Cd93, Bicc1, Bmal2, Itfg1, Dcxr, Grn, Dvl3, S100a4, B2m, Irf7, Slc18b1,
Gnaq, Dhx58, Lbp, Adam23, Lipa, Ak1, Stat1, Smarca2, Serinc3, Plin4, Tgfbi, Vegfd, Parp12, Ahnak2, Ifih1, Pcolce2, Impact, Sp100, Cmtm3, Gstm1, Prkar1a, Fabp4, Ddx5, Slc25a17, Rigi,
Xdh, H2bc4, Ly6e, Cd164, Dlg5, Commd3, Cd80, Epdr1, Pparg, Pcolce, Sprr1a, Cldn15, Pik3r1, Hipk3, Samhd1, Mgp, Emc2, Sulf2, Bgn, Peg10, Irf9, C3, Ifi35

Study: GSE24964
